SARS-BatSRBD_48Hour_23935999_GSE47960
Homo sapiens, Harmonizome dataset GEO Signatures of Differentially Expressed Genes for Viral Infections

Study: GSE47960
Link: http://www.ncbi.nlm.nih.gov/geo/query/acc.cgi?acc=GSE47960
Set type: virus perturbation
Association: gene-virus associations by differential expression of gene following viral infection
Measurement: gene expression by microarray

Increased expression (300):
TSN C6orf136 SLC25A20 TIMCC NFKBIA ASF1A MMS19 SRSF10 SERTAD3 TTC13 SPRYD7 TLCD3A RBM3 GALT TBP LOC389906 SVBP COX11 NDUFAF6 TADA1 RPS27 SAMTOR RWDD4 ZC3HC1 SIRAL1
SPIN2B PGGHG TMEM101 PPIL2 ANKRD13D TFAM SELENOS FIGNL1 MUS81 LGALSL SCAF8 YRDC OSMR RCCD1 MLF2 IP6K2 SRSF6 RFK MRPL35 PGM2 RPL17 PFN1 DDX27 QRICH1 EWSR1
PRIM2 ZDHHC16 MZT1 ARHGAP17 RBM34 CEMP1 PEMT ZNF212 ESRP2 NMT1 TMEM179B CHPF2 ZNF335 PLCB3 CBFB STK17B HOXD9 COPA SNRPB2 ORC6 ITPK1 SEC61G RAB5C POLG CHMP2B
MCMBP MRPL28 CABYR ST7-AS1 LTO1 ANXA2 INTS7 MRPL12 POGLUT1 METTL13 ZNF594 PPP1R10 NUMB DCAF8 EIF2B5 FAM193B SNUPN RNF114 HSPA9 TMEM165 ATF7 SNRPA MFAP3L STARD13 MAPK6
MRPL16 NCOA7 ELOF1 PLIN4 ADM SLC26A11 ENY2 TMEM242 CORO1C ZBTB24 METTL6 PTP4A1 PGBD2 RPS19 ZFP36 PHKG2 DNAJC9 GATAD2A AK2 NDUFS8 ZNF674-AS1 UFD1 MED8 GTPBP2 ZNF266
PSAT1 CHKB MIGA2 WDR81 DOLPP1 EXOSC7 MED27 DIABLO PSMA2 GEMIN7 TET3 DBI PML ENGASE ZNF222 CAPN8 PDCD2L XPO1 TBCC SAE1 HLA-F-AS1 PPIA MRPL38 NXF1 SYNE4
NSUN5P2 UBD COL4A6 IL6 SNRPF GSK3A RNF7 SPAG9 SIRAL2 ZNF668 TGM2 RRP1B GYS1 AFG3L1P TBC1D22B SUOX THAP11 PXMP2 OSGEP GZF1 SSR2 PIGU ZNF830 DNA2 PYGO2
OPN3 CTSK GOLGA1 H3-5 NIBAN1 TSHZ3 E2F3 LGALS3BP C1orf162 SH3TC2 TAMM41 CAVIN2 POLDIP2 E2F6 COPG1 IFITM4P TBC1D3P2 IGSF9 SRSF3 PTS RNF126 TRAPPC2 MICALL2 TOP1P2 PTPRCAP
LOC440434 B3GNT8 DSN1 SGK1 CCNL2 VPS9D1 RILPL1 CDK2AP2 U2AF1L4 MESD TMPO RIOX1 KLHDC3 RNF19B MARCKSL1 ZNF124 FGFBP3 ZNF284 METTL3 SETMAR BOLA3 FAM24B ARF6 CHTOP UQCR11
ZP3 P3H1 CDKAL1 H2AZ2 DONSON DTYMK ACAD8 DOCK11 KATNBL1 DTX4 GRB7 ZNF780B AP1G2 PHC2 GTF2A2 PAX9 PAN2 SPTLC1 VPS13D ZNF628 IRX2-DT PTCD3 SETD1B B4GALT2 HAS3
TMED7 MIX23 RAB4B FANCC SIGMAR1 R3HDM1 DUS1L WRAP73 RNF44 MAPKAPK5-AS1 TST DDX5 MICB ENTR1 EIF4E TEPSIN PANK4 PPRC1 STUB1 S100P ZNF655 TRAPPC4 SAMD8 TPT1 GORAB
TP53RK NASP GTPBP10 CCDC88B TMEM8B FUBP1 GPATCH8 LAMP2 KDM6A ZBTB5 PSMD3 DPYSL2 IGFBP4 MAEA BRD1 LOC100507217 HNRNPH1 SRF C14orf93 ORC2 ADAM8 ZNF76 MRPL30 DAZAP1 SEC61A2

Decreased expression (300):
GART CAST SLF1 MBNL2 STAM2 GTF3C2 PRMT2 DROSHA ADSS2 PRKCI GDI2 RASEF LOC389765 PSD3 SENP5 HMGCL BBS10 MIMS2 OGFOD1 WWP2 ZBTB10 SUMF1 STEEP1 KPNB1 GNB1
COG5 RNF11 RPS6KA1 FIP1L1 TEX261 NT5DC1 NSD3 CAT PRPSAP1 GBP3 INTS4 PEX11A PAPOLA CASC3 ARLN METTL16 C3orf18 LSG1 ARIH1 PPIE PDCD2 SAV1 EIF2AK4 ARHGAP32 YPEL5
HIPK3 TSTD1 SPART PTPRF TRIM33 MOB1A WASL SCLT1 WDR83 TCEAL3 IARS2 HCN2 SOCS4 ZBTB44 RNF6 NMB GTF2I ORMDL2 G3BP2 MACROD2 IL13RA1 TAX1BP1 RBM27 TRIP12 LOC389705
RNF216 TCEANC2 ZNF564 EIF2AK1 PRPF3 PRKAR2A RGL1 KHDRBS1 ITPR1 MYL12A NIN NSD1 SSB PKD1 AHDC1 ENPP4 CD200 PPFIA1 ASXL2 CHMP4B HPS5 RFX7 NBEA PPP1CB ISCU
SYTL2 DCAF5 FBXO2 TP53TG3 DIAPH1 SMARCC1 VPS28 YIPF5 IPO5 HSPB6 ARHGAP42 DDX24 SH3RF1 PSME3IP1 BICD2 ESYT2 CTBP2 MTSS1 CTR9 MSTO1 KLHL8 POLR3B TRMT6 GPBP1 LOC644656
CTSO CLPX SLC44A1 LEPROTL1 FBXO33 KDM4A KTN1 INIP NSMCE1 RAB31 ELN AKIRIN1 RBPJ PMS2P3 TSLIG3A SETBP1 DET1 CCNDBP1 GNAS RIOK1 HAX1 NUP133 EIF4G2 PDS5B HACD3
HECTD1 CILK1 KPNA4 TFRC G3BP1 COPB1 PACSIN2 C4orf33 ZCCHC17 EFTUD2 ARL13B SNAPC3 PRRG4 SLC49A4 TTBK2 UACA CTPS2 ARID1A GAPVD1 KLRC1 UBQLN1 HECA H4C15 CAB39L COPS4
EIF4A2 AK3 COG6 ATF6 RPS6KA5 ZNF420 TM9SF2 ARHGAP19 CSTF2T BRD3 SLC41A3 TCEAL1 NAA35 CDK2AP1 PTK2 SRP68 KDM2A HSP90AA1 YIPF6 SEMA3D RGS12 BECN1 EIF3D KIF1B PAK4
KIF2A TLR1 ODF2L RAC1 IL1R1 RAB14 FER AGPAT3 MRPL53 NDUFS1 CTNNA1 BNIP3L BPNT2 NDUFB8 ASIC1 EXOC6 SGCB ZFP3 SETD2 CPEB4 GPAT3 UAP1 TMCC1 SDC2 NEK1
ANKS1A MAD1L1 TRIQK MFSD6 PPP1R2 DUX4 PHAF1 PLAAT3 CDC50A NLGN4Y EPHA4 CTBS FAM20B DYNC1LI2 SIAE ZNF346 UBL3 PSMD2 ANKIB1 TLE5 CTNNAL1 NBPF10 ATG13 USP24 EGLN1
MAGED2 TOB2 CTNNB1 KIAA1191 UBE2G1 SIPA1L1 LPGAT1 EPRS1 SEC62 BPTF BZW1 GTPBP8 TSC22D1 PPM1L DHRS4 MYO6 FAM76B DDX3Y LMBRD1 R3HDM4 AP2A2 SCRN1 NKRF CCDC91 GNG12
SPEG FBXO11 H3-3A AFTPH ZNF264 STRAP HDGF ITPRIPL2 PTPRA CDH2 KCMF1 HADHB ING3 BBS4 RNF14 ANKRD13A TSPAN5 SPG11 FRMD4B USP54 HNRNPU CTSS EMC7 SLC29A3 GLYR1
